Organism: Mus musculus (genes given as human orthologs)
Source: Harmonizome dataset GEO Signatures of Differentially Expressed Genes for Transcription Factor Perturbations
Set type: transcription factor perturbation
Association: gene-transcription factor associations by differential expression of gene following perturbation of transcription factor
Measurement: gene expression by microarray

Increased expression (33):
- BLTP1 (bridge-like lipid transfer protein family member 1)
- MIR186 (microRNA 186)
- ANO10 (anoctamin 10)
- EPS15 (epidermal growth factor receptor pathway substrate 15)
- EPG5 (ectopic P-granules 5 autophagy tethering factor)
- PLA2G2C (phospholipase A2 group IIC)
- RNF111 (ring finger protein 111)
- APBB1IP (amyloid beta precursor protein binding family B member 1 interacting protein)
- BNIP3L (BCL2 interacting protein 3 like)
- DTD2 (D-aminoacyl-tRNA deacylase 2)
- DNAJB7 (DnaJ heat shock protein family (Hsp40) member B7)
- PUS7L (pseudouridine synthase 7 like)
- MARCKS (myristoylated alanine rich protein kinase C substrate)
- CNOT1 (CCR4-NOT transcription complex subunit 1)
- MED1 (mediator complex subunit 1)
- MPHOSPH6 (M-phase phosphoprotein 6)
- KDM4C (lysine demethylase 4C)
- CCDC180 (coiled-coil domain containing 180)
- RPS2 (ribosomal protein S2)
- KLHL7 (kelch like family member 7)
- PRRC2C (proline rich coiled-coil 2C)
- MTX3 (metaxin 3)
- RAD18 (RAD18 E3 ubiquitin protein ligase)
- NT5M (5',3'-nucleotidase, mitochondrial)
- NR1I2 (nuclear receptor subfamily 1 group I member 2)
- UBXN6 (UBX domain protein 6)
- MPC2 (mitochondrial pyruvate carrier 2)
- ZBTB34 (zinc finger and BTB domain containing 34)
- CDV3 (CDV3 homolog)
- SPG11 (SPG11 vesicle trafficking associated, spatacsin)
- ADD3 (adducin 3)
- YIPF4 (Yip1 domain family member 4)
- SFT2D3 (SFT2 domain containing 3)

Decreased expression (96):
MIB2, BLVRB, OLFML3, NTSR2, SLC25A14, RBMY1A1, SPTLC3, TTLL11, MECOM, POLD4, SPHKAP, EFNB3, TM7SF2, PDCD1, ANK2, SYMPK, CYP11B1, LCE3B, IGFBP1, MIR299, PLXND1, STXBP5L, SYT15, KCNQ4, FGF7,
SMIM5, ZFP36, MRPS11, MMP3, DUSP18, RNF187, XK, HMCN1, ERCC2, MYL6, MMP15, RPL18, RPS6KB2, PITPNM1, ENAH, CYP2W1, PILRA, TMEM25, GPR141, ADAM2, EXOC3L4, FGD5, ZFYVE27, DPY19L2, ROBO1,
TRAFD1, MRPL17, SIK1, MYL10, ALX1, SPEF2, PPT2, CACNB1, VWA5B2, TGFB1I1, CPLANE2, TBXA2R, GABRA1, RBM6, OR4C45, LHX4, AFM, ARAP1, SLC26A8, ODF4, RNF223, ADAM5, ADAMTS9, PIAS4, KLHL40,
YWHAZ, LMLN, GALNT10, DNAI7, MAD1L1, POU4F3, PRRG2, OR4N5, TRDN, ZNF250, CHUK, KHDRBS1, ZNF266, ME1, OR6C68, ANKRD11, ASB7, HEG1, ODC1, RPL12, YTHDF3

Set: tcf3_20154672_cd4pos_cd8pos_thymocytes_thymus_lof_mouse_gpl6246_gse19923
Study: GSE19923
Link: http://www.ncbi.nlm.nih.gov/geo/query/acc.cgi?acc=GSE19923
